3hr carboplatin
Rattus norvegicus, Enrichr library TG GATES 2020

Set type: genes differentially expressed in rat or human cells and tissues after a compound
Resource: https://toxico.nibiohn.go.jp/english/

Genes (181):
Actr2-ps1, Adora2b, Agxt2, Akap9, ALDR5, Angptl2, Atl3, Atosa, B4galt1, Bcl2l11, Bcl6, Bcl6b, Bclaf1, Btg2, Ccr5, Cd4, Cdc42ep4, Cdc73, Cep152, Clk4, Clock, Cnot6, Cpb1, Cpne8, Crb3,
Crebrf, Crym, Csf1r, Csnk1d, Cttnbp2nl, Cyp2j3, Dact2, Dnajb14, Dnm1l, Dtwd2, Dzip3, Edc3, Egr1, Emc1, Enc1, Erbb3, Evc, Fam117b, Fem1b, Flcn, Gas5, Gatad2a, Gfra1, Ggact, Gigyf2,
Git2, Gls, Glyctk, Gpnmb, Gucd1, Hck, Heca, Herpud1, Hexd, Hipk3, Hnrnpa3, Hs1bp3, Hsd3b7, Htr5a, Id2, Ifit2, Ifnar1, Igf2bp3, Il6r, Il6st, Il7r, Insig1, Ip6k2, Irf2bp2, Irf7,
Irf9, Isg20, Itga6, Jun, Klf13, Klf15, Klf6, Klf9, Lgr4, Lig4, Lilra5, Lin7a, LOC100366216, LOC100912093, LOC102552343, Lpin1, Masp2, Mfsd11, Mfsd2a, Mid1ip1, Mideas, Mknk2, Mmut, Mybl1, Nampt,
Nceh1, Ncor1, Nfkbiz, Nqo1, Nr0b2, Nr1d1, Nr1d2, Oas1a, Onecut2, Osbp, Otud5, Papola, Pde8a, Per1, Pkn2, Plpp3, Pmepa1, Pnisr, Ppp1r37, Ppp4r3b, Pptc7, Proser2, Psmb8, Ptgr3, Rarb,
Rbm27, Rbm39, Rbms1, Rdx, Rexo4, Rgs16, Ripk1, Rnf141, Rnmt, RT1-S3, Rtn4ip1, S1pr2, Sall1, Sesn1, Sesn2, Simc1, Slc25a36, Slc30a1, Slc38a2, Slfn3, Slfn9, Slk, Smc5, Smpd4, Spmip11,
Spring1, Sptbn1, Stat1, Stat2, Stk17b, Taok1, Tcf21, Tekt4, Tle4, Tm7sf2, Tollip, Tp53inp1, Trib1, Trim23, Tsc22d3, Ube2b, Ube2h, Ubp1, Ulk1, Usp2, Vipr1, Vsig10, Wac, Wasl, Zcchc14,
Zfp207, Zfp354a, Zfp61, Zfyve1, Zkscan1, Zmym6
